Set: daunorubicin-7511
Species: Homo sapiens
Database: Harmonizome dataset CMAP Signatures of Differentially Expressed Genes for Small Molecules
Set type: small molecule perturbation
Association: gene-small molecule associations by differential expression of gene following small molecule perturbation
Measurement: gene expression by microarray

Increased expression (100):
- HSD17B6 (hydroxysteroid 17-beta dehydrogenase 6)
- PRRC2B (proline rich coiled-coil 2B)
- DMWD (DM1 locus, WD repeat containing)
- LSM4 (LSM4 homolog, U6 small nuclear RNA and mRNA degradation associated)
- VCPIP1 (valosin containing protein interacting protein 1)
- LTB4R (leukotriene B4 receptor)
- WDR62 (WD repeat domain 62)
- NSD3 (nuclear receptor binding SET domain protein 3)
- PI4K2A (phosphatidylinositol 4-kinase type 2 alpha)
- ZC2HC1C (zinc finger C2HC-type containing 1C)
- ABCB6 (ATP binding cassette subfamily B member 6 (LAN blood group))
- FER1L4 (fer-1 like family member 4 (pseudogene))
- SLC12A4 (solute carrier family 12 member 4)
- CPPED1 (calcineurin like phosphoesterase domain containing 1)
- ZNF862 (zinc finger protein 862)
- SMG7 (SMG7 nonsense mediated mRNA decay factor)
- SQSTM1 (sequestosome 1)
- ATP10A (ATPase phospholipid transporting 10A (putative))
- SNHG3 (small nucleolar RNA host gene 3)
- BTBD18 (BTB domain containing 18)
- CDKN1A (cyclin dependent kinase inhibitor 1A)
- UBXN1 (UBX domain protein 1)
- RTL10 (retrotransposon Gag like 10)
- ZNF205 (zinc finger protein 205)
- TEAD3 (TEA domain transcription factor 3)
- CRISPLD2 (cysteine rich secretory protein LCCL domain containing 2)
- RSU1 (Ras suppressor protein 1)
- CMKLR2 (chemerin chemokine-like receptor 2)
- PCM1 (pericentriolar material 1)
- RGS12 (regulator of G protein signaling 12)
- AKR1C2 (aldo-keto reductase family 1 member C2)
- PPP2R1B (protein phosphatase 2 scaffold subunit Abeta)
- ITPKC (inositol-trisphosphate 3-kinase C)
- ALDH5A1 (aldehyde dehydrogenase 5 family member A1)
- PIP4K2A (phosphatidylinositol-5-phosphate 4-kinase type 2 alpha)
- KLHL29 (kelch like family member 29)
- EDIL3 (EGF like and discoidin domains 3)
- NXF1 (nuclear RNA export factor 1)
- NPIPB15 (nuclear pore complex interacting protein family member B15)
- CCNO (cyclin O)
- APOE (apolipoprotein E)
- LRRFIP1 (LRR binding FLII interacting protein 1)
- TEX14 (testis expressed 14, intercellular bridge forming factor)
- TFEB (transcription factor EB)
- SPN (sialophorin)
- DEPTOR (DEP domain containing MTOR interacting protein)
- TOP3B (DNA topoisomerase III beta)
- GPATCH3 (G-patch domain containing 3)
- FAM120C (family with sequence similarity 120 member C)
- PRDM2 (PR/SET domain 2)
- H2BC8 (H2B clustered histone 8)
- TENT5A (terminal nucleotidyltransferase 5A)
- ATF5 (activating transcription factor 5)
- HRG (histidine rich glycoprotein)
- NFKBIE (NFKB inhibitor epsilon)
- H1-6 (H1.6 linker histone, cluster member)
- SLC5A5 (solute carrier family 5 member 5)
- CXCL2 (C-X-C motif chemokine ligand 2)
- ICAM1 (intercellular adhesion molecule 1)
- SMPD2 (sphingomyelin phosphodiesterase 2)
- EPHA4 (EPH receptor A4)
- CROCC (ciliary rootlet coiled-coil, rootletin)
- TUBA3C (tubulin alpha 3c)
- ARPIN (actin related protein 2/3 complex inhibitor)
- SLC16A10 (solute carrier family 16 member 10)
- IFT54 (intraflagellar transport 54)
- DHFR (dihydrofolate reductase)
- POLR2A (RNA polymerase II subunit A)
- ABCA2 (ATP binding cassette subfamily A member 2)
- MICB (MHC class I polypeptide-related sequence B)
- PRF1 (perforin 1)
- CDIP1 (cell death inducing p53 target 1)
- PEG3 (paternally expressed 3)
- ARID5A (AT-rich interaction domain 5A)
- KRIT1 (KRIT1 ankyrin repeat containing)
- DAPP1 (dual adaptor of phosphotyrosine and 3-phosphoinositides 1)
- OAZ3 (ornithine decarboxylase antizyme 3)
- ZNF446 (zinc finger protein 446)
- PAIP2B (poly(A) binding protein interacting protein 2B)
- GLS (glutaminase)
- STAG3 (STAG3 cohesin complex component)
- C8A (complement C8 alpha chain)
- FLCN (folliculin)
- MECP2 (methyl-CpG binding protein 2)
- DUSP10 (dual specificity phosphatase 10)
- PLEKHF1 (pleckstrin homology and FYVE domain containing 1)
- ABCD1 (ATP binding cassette subfamily D member 1)
- RAB36 (RAB36, member RAS oncogene family)
- KCNJ2 (potassium inwardly rectifying channel subfamily J member 2)
- OLFML2A (olfactomedin like 2A)
- BDNF (brain derived neurotrophic factor)
- TNFAIP3 (TNF alpha induced protein 3)
- CNPY4 (canopy FGF signaling regulator 4)
- ZNF821 (zinc finger protein 821)
- N4BP2L2 (NEDD4 binding protein 2 like 2)
- CDK12 (cyclin dependent kinase 12)
- NOTCH3 (notch receptor 3)
- CRY2 (cryptochrome circadian regulator 2)
- WSB1 (WD repeat and SOCS box containing 1)
- ELOVL5 (ELOVL fatty acid elongase 5)

Decreased expression (100):
MAP4K3 RHOT1 P3H2 TRMT11 DNAJA2 PPARG MAD1L1 APPL2 ARHGAP12 KLF11 DENND1B DEF6 MMADHC FPGT H1-4 PALMD LYRM2 OSGEPL1 HAS2 TSPAN1 PEX2 P2RY2 GRAMD2B HARS2 COMMD8
MSL1 ADNP FAM169A ID1 GNB1L H1-0 ERBIN NHLRC2 ZNF365 CLDN4 TSEN2 PHC2 PIBF1 MTG1 CENPE TMEM121 LHFPL2 DCTN4 MCRS1 AMIGO2 BCAR3 TGFB1I1 ASAP1 BLM INHBB
TRIM9 NAP1L3 PLK1 TNFRSF12A GLI3 SH3TC2 CEP192 NMD3 ITGA2 CLIP4 EXOC2 SPIN1 NDRG4 NTSR1 LMNB1 TMA16 NEK4 KIF14 NFE2L3 EXOC5 KIF23 YWHAH SREK1 LHX6 IL18
DMXL1 POGK PLPP3 BUB1B HMGA2 FEM1C MINDY3 PDZD2 PHLDA1 ANAPC10 DCK RAP1GAP2 TRAF5 ZNF692 PODXL DEPDC1 ARSJ PSRC1 RIN2 NR3C2 SPRY2 SGMS1 POT1 INPP5A RAI14
